CPC015 A549 24H-celecoxib-10.0
Homo sapiens, Enrichr library LINCS L1000 Chem Pert

Set type: genes differentially expressed after treatment with a drug or compound
Resource: https://clue.io/

Up-regulated or higher (49):
LMO4 ACAA2 LGI1 PNLIPRP2 GABBR2 AMPD2 TRAPPC3 EZR HES1 ATF5 GTF2H2B ACO2 ATP6V0A1 TRIM13 CREBBP CCDC91 USP14 ADH5 CD58 PLS1 FSTL3 MOG TGFBR2 CCDC144A ATP2B1
ARFIP1 ANO10 CUL5 LDB1 EMG1 COL4A3 ATF7IP ITGA2 CCDC85B FAT1 ADRA2B ALDH3A2 IL16 TM4SF1 SLC5A6 BTF3P11 ETV2 PPFIBP2 NPM1 ARPC4 PKP3 ARID5B ATP6V0E1 CHCHD7

Down-regulated or lower (51):
- ABCA5 (ATP binding cassette subfamily A member 5)
- ABCA6 (ATP binding cassette subfamily A member 6)
- AIMP2 (aminoacyl tRNA synthetase complex interacting multifunctional protein 2)
- AKT1 (AKT serine/threonine kinase 1)
- ALDOB (aldolase, fructose-bisphosphate B)
- ANO2 (anoctamin 2)
- AP1M2 (adaptor related protein complex 1 subunit mu 2)
- AQP1 (aquaporin 1 (Colton blood group))
- ARL3 (ARF like GTPase 3)
- ATP6V1D (ATPase H+ transporting V1 subunit D)
- BGN (biglycan)
- C6orf62 (chromosome 6 open reading frame 62)
- CAPZB (capping actin protein of muscle Z-line subunit beta)
- CARMIL1 (capping protein regulator and myosin 1 linker 1)
- CCL19 (C-C motif chemokine ligand 19)
- CDC45 (cell division cycle 45)
- CDHR1 (cadherin related family member 1)
- CDKN2D (cyclin dependent kinase inhibitor 2D)
- CENPS (centromere protein S)
- CHST5 (carbohydrate sulfotransferase 5)
- CIAO3 (cytosolic iron-sulfur assembly component 3)
- CLDN7 (claudin 7)
- CPNE6 (copine 6)
- DEPDC5 (DEP domain containing 5, GATOR1 subcomplex subunit)
- EED (embryonic ectoderm development)
- EPHB1 (EPH receptor B1)
- ERLIN1 (ER lipid raft associated 1)
- FAM162A (family with sequence similarity 162 member A)
- FAM222B (family with sequence similarity 222 member B)
- G3BP2 (G3BP stress granule assembly factor 2)
- GABRP (gamma-aminobutyric acid type A receptor subunit pi)
- GAP43 (growth associated protein 43)
- GATA3 (GATA binding protein 3)
- GNPDA1 (glucosamine-6-phosphate deaminase 1)
- GRK6 (G protein-coupled receptor kinase 6)
- LINC00574 (long independently transcribed non-coding RNA 574)
- MVB12B (multivesicular body subunit 12B)
- NFIB (nuclear factor I B)
- NOS3 (nitric oxide synthase 3)
- NR3C2 (nuclear receptor subfamily 3 group C member 2)
- PMAIP1 (phorbol-12-myristate-13-acetate-induced protein 1)
- PROS1 (protein S)
- RASA1 (RAS p21 protein activator 1)
- SH3BP5 (SH3 domain binding protein 5)
- SZRD1 (SUZ RNA binding domain containing 1)
- TOP2A (DNA topoisomerase II alpha)
- TOR1A (torsin family 1 member A)
- TP53BP2 (tumor protein p53 binding protein 2)
- USP6NL (USP6 N-terminal like)
- XBP1 (X-box binding protein 1)
- XYLB (xylulokinase)
